Organism: Homo sapiens
Source: Harmonizome dataset GEO Signatures of Differentially Expressed Genes for Gene Perturbations
Set type: gene perturbation
Association: gene-gene associations by differential expression of gene A following perturbation of gene B
Measurement: gene expression by microarray

Increased expression (262):
ABCA12, ABCC1, ACTG2, ADAM15, ADAMTS3, ADCY7, ADCYAP1R1, ADGRE3, ADGRF1, AGMAT, ALX3, ANAPC5, ANK3, ANO1, ARF1, ARL14, ART3, ASRGL1, ATXN3L, BAG3, BAGE, BAIAP2L2, BCAS4, BLNK, BUB1B,
C9, CALM2, CALM3, CAPZA2, CATSPERB, CBX5, CCDC102B, CCNB1IP1, CCNI, CD300C, CD5, CDH9, CDKN1C, CELA2B, CEP97, CFH, CLNS1A, CMKLR2, CNOT7, COPS5, COX7A2L, CPEB3, CREB5, CRISPLD2, CUBN,
CUL3, CXCL11, DAPK1, DCN, DDAH1, DHRS1, DIAPH1, DLL3, DNAJC9, DNALI1, DNMT3L, DSG1, DUOX2, DUSP14, DYNLL1, DYRK2, E2F8, EBLN2, ELAPOR1, ELMO2, EMX2, EPB41L2, EPYC, ERMAP, ERN2,
EVI2A, EXT2, FBLN5, FCER1A, FCGR3B, FEZF2, FLOT1, FOXE1, FXR2, GALE, GLDC, GLOD4, GNB1, GPR75, GPR87, GRAMD1C, GRID2, GRM2, GSTO1, GTF2A2, GUCA1B, GUCA2B, GYG1, GZMM, H2AC11,
H2AZ1, HADHB, HAO2, HCN4, HCRTR2, HEY2, HLA-G, HOXA2, HOXC11, HSD3B2, HTN1, IER3, IFT27, IL12RB2, IRGQ, ITGA1, ITGA10, IVD, JPT1, KARS1, KCNA3, KCND2, KCNN2, KCNV2, KIR2DS1,
KLC1, KLRB1, LINS1, LOC100127886, LPAR2, LPIN2, LY6G6E, MAGEA12, MAGEA6, MARK1, MAS1, MCM3, MFAP5, MGRN1, MIPEP, MMP10, MMRN1, MSN, MSTN, MTSS2, MYL6B, MYRIP, NACA4P, NBEAL2, NBN,
NCF4, NDUFA10, NFRKB, NKX2-8, NMBR, NOS3, NPTX2, NRTN, NUP62CL, OSBPL3, OTUD7B, PACSIN2, PCDHB1, PDCD1LG2, PDE1A, PIK3C2G, PLCB3, PLEKHA2, PLOD2, POLH, POLL, POT1, POU2F3, PRCP, PRIM2,
PRKD2, PRRC1, PRTN3, PSMD6, PTPN2, PTX3, PUS3, RAB11FIP3, RAB13, RAB5A, RAB9BP1, RAG1, RANGRF, RASA3, REN, RERGL, RFPL3S, RGS13, RNF14, RNF146, RPL3, RPP14, RPRM, RYR1, SAMSN1,
SCAI, SCARB2, SCGB2A2, SEC23A, SERP1, SERPINB4, SFPQ, SIPA1, SLC25A23, SLC38A10, SLTM, SNAI2, SNRNP25, SNX11, SOHLH2, SOX12, SPANXC, SPHK2, SPRR3, SRPK3, STAG3L4, STAU1, TAS2R14, TCEAL1, TCF15,
TCF21, TCP11, THAP9, THSD4, TLR3, TMBIM6, TMC6, TMEM209, TMEM97, TMPRSS3, TMSB10, TNFAIP3, TRAPPC8, TRBC2, TRRAP, TTLL7, TXNL1, UBC, UFD1, UGT2B17, UMOD, UNC45A, UQCRC2, USP48, USP5,
USP9X, VEZT, VWA1, WNT10B, YWHAZ, ZFHX4, ZNF177, ZNF43, ZNF549, ZNF550, ZNF665, ZNF7

Decreased expression (203):
AACS, ACAA1, ADAMTS6, ADD3, ADGRB1, ADGRB3, ADGRG2, ADGRL4, ADIPOR2, AIM2, ALCAM, AMIGO2, ANGPTL3, ANKH, ANOS1, ANXA11, ANXA13, APIP, ARHGEF18, ARID1A, ARL2BP, ASAP3, ATP6V0E2, ATP8B3, ATXN10,
AUTS2, BAALC, BAG4, BBOX1, BDNF, C1orf159, CADPS, CALY, CANX, CAPN3, CAPRIN1, CCK, CCNB2, CD70, CD74, CD84, CDC7, CDK18, CEBPG, CELSR2, CES1P1, COXFA4, CRYGC, CXCL2, CYB561,
CYP11A1, CYP26A1, CYP4F8, DBI, DDX4, DERL1, DNASE2B, EEA1, EGF, EXOC1, FBXO5, FBXW2, FGF14, FGF8, FGG, FHL5, FLG, FN1, FOXJ2, GATM, GFRA1, GIMAP4, GLB1L2, GLRA2, GMIP,
GNGT1, GNRH1, GPR68, GPR88, GRSF1, H2AC16, H3C2, HAO1, HCP5, HDAC1, HERC5, HOXA4, HOXB6, HSPA8, IDI1, IPO7, IRF7, ITGB1BP1, KCNC4, KIAA0408, KIF1A, KLRC4, KNL1, LAMB3, LGSN,
LILRB4, LOC646934, LY75, MAP2K4, MIS12, MMP13, MPDZ, MT1M, MTUS1, MYH3, MYLK3, NADSYN1, NALF1, NDRG3, NEDD9, NIPAL3, NOC2L, NOC3L, NPC1L1, NUP54, NUP62, NXT1, OR2H2, P2RY14, PARP2,
PCDHGB5, PDK2, PELO, PHGDH, PKD2L2, PLK4, POLG2, PP14571, PPEF2, PPFIA1, PRDM5, PRG3, PRKCI, PSENEN, PSMC2, PSMD12, PSME1, PTGER2, PTH2R, PTPRT, QPCTL, RAB1A, RAB25, RAD1, RCAN1,
RCAN2, RPL35, RPS11, RPS21, RPS4X, RPS5, RRAGB, SEPTIN10, SERINC5, SH3BGR, SKI, SLAMF7, SLC17A4, SLC25A28, SLC35E2A, SLC44A4, SLC5A2, SLC7A11, SLFN12, SMR3B, SNX6, SOX30, SPINT2, SPOCK1, SST,
ST7L, STXBP5L, TCEA2, TGFB2, TLR1, TM9SF1, TM9SF3, TNIP3, TPM4, TPT1, TRAF1, TRAF5, TRPC5, TRPV6, TSPAN5, TTBK2, UBN1, ULK4, USP53, UTP3, VAV3, VGLL3, YTHDC2, ZNF239, ZNF345,
ZNF613, ZNF646, ZNF702P

Gene set: GPI-PLD_OE_GDS2049_176_human_Hepatoma HepG2 cells
Study: GDS2049
Link: http://www.ncbi.nlm.nih.gov/geo/query/acc.cgi?acc=GDS2049
